CPD002 MCF7 6H-irinotecan hydrochloride trihydrate-10.0
Homo sapiens, Enrichr library LINCS L1000 Chem Pert

Set type: genes differentially expressed after treatment with a drug or compound
Resource: https://clue.io/

Up-regulated or higher (30):
APOE ARID4B ATP2B1 CARD8 CCKBR COLGALT2 DDB2 DGCR6L DLEC1 DYRK2 ENTPD4 ESR1 HADHA IL16 IPPK KAT8 KCNJ12 LAMP2 NR0B1 NR4A2 PPFIBP2 PRAMEF11 PTMA RTN3 SND1-IT1
TAX1BP1 ZNF148 ZNF407 ZNF783 ZNHIT2

Down-regulated or lower (27):
ACBD3 ADSL AP3S2 ARG2 ASB1 ASF1A BAD BTRC CASKIN2 DAXX FKBP4 GAR1 GNPDA1 HROB IGFBP1 NGRN NOP14-AS1 NUP93 OXCT1 PHKG2 PLEKHJ1 RBM15B RPN1 SKIC2 SOCS2
TMCC1 TP53BP2
